# CLK3 knockdown 96h PC3

Organism: Homo sapiens
Source: Enrichr library L1000 Kinase and GPCR Perturbations
Set type: genes differentially expressed after knockdown, knockout, mutation or overexpression of the named gene
Resource: https://clue.io/

Up-regulated or higher (300):
SMOX RPL10 FKBP8 POLR2J4 WNT11 BTRC DPF1 EXOC6B DNAH17 ZNF81 EIF2S2 EFCC1 LOC1720 ZNF407 ULK4 ATP8A2 LOC100130354 C3orf36 GAPDH SLC19A4P TET3 IDI2-AS1 SLC24A2 HIF3A SPATA31F2P
RGS6 CAMKV GNAT1 ADAM30 PIWIL1 HIC1 PDE6C KIAA0509 PAK2 NR2C2 HOXB8 DBF4B GK2 DNAJC28 ELK4 HLA-DRB4 GAD2 ZNF225 ST3GAL4 MAPK8 NAG18 GPR75 GOLGA8G CATSPERG NPY4R
TAS2R7 DMRT1 CACNA1C RAB9BP1 CFAP68 CRB1 LOC100505870 LATS1 ADAM18 ATF7IP ACR CDK13 HS3ST3B1 LRRC75B SPICE1 PSG6 OR2F1 PSG3 GABRG3 FAM13C LINC02249 KCNJ9 SLC2A4 GRID2 KCNA2
ARMCX4 DYRK1A ST8SIA5 VENTXP1 ZNF480 KIF24 NDUFAF5 FNDC8 AP4E1 GRIN1 PHF8 GCM1 RPS2P45 IFNA8 TFIP11 OR3A1 MGAT5 CCIN OR7A10 PSG2 TSBP1 GCK MTSS2 GARNL3 RPS3A
GTPBP1 TEX11 ZNF440 MUSK SP3P MINK1 EDA CHAT ZNF780B RPL29 KRT32 ZNF701 EPB41L4A UBXN1 PAX7 PKD2L2 PRKACG MYCNOS ZNF814 RPS5 LRTM1 CHD2 DLX4 SARDH ELL
RPL13A LUZP1 PLEKHM1 PHF14 MYF5 THSD4 OPRM1 IMPG1 COL19A1 SKIL TNP2 KCNJ10 FETUB ADRA1D AIPL1 PBOV1 OR1A2 CYP2U1 BEST1 RBM5 LILRP2 H2BC13 REST MSTN DLG1
BMP3 PURG KRT37 TBC1D1 UBOX5 RAD21L1 PVT1 RFPL1 TCP10L3 GPR63 SEC14L3 ZNF613 BMP10 PCDH11X NR5A1 PPIL6 CORT GLRA1 KDM4A SOCS7 CELF3 ADAM22 ADAM11 RPL18 COX6C
NPHP1 MC3R SEMA7A ZNF154 MTMR7 LRCH4 C14ORF56 DCLK2 NTN1 PPP4R4 WNT10B SCN2B TP73 ATP2B2 RPS20 DLGAP4 TFAP4 CCDC87 GRIK3 LOC100507164 GIPR ZFP64 GSK3A GCNT4 ZNF614
TULP2 MTRF1L RPL12 HTR1D CMKLR2 CACNB4 SLITRK2 KLF3 TNR DRD1 CDKL2 MUC3A H3C12 LOC100093698 ZSCAN32 LOC100287483 PDYN CCNK NAA80 KCNA6 CHRND GRIA1 MGC2889 L3MBTL1 PRDM2
PDHA2 ACVR1B KRTAP2-4 TIGD6 CYLC1 TPT1 OR10H2 ZNF280B GDF11 BTBD7 THRB NR6A1 ATXN2L HTR3B LOC729164 NOS1 ZXDB CDON KIR2DL4 ELK1 FSTL4 ACTG1 TSKS DKFZP434C153 KLF17P1
BRD7P3 GPATCH2L KIR3DX1 TMC7 EMILIN2 PMS2P4 TRIM62 GRIP1 WSCD2 KRTAP5-9 EIF3F GPR12 TCF20 ZNF460 MASP2 KIAA0319 C13ORF41 ATXN3L LOC51145 ZNF384 GFRA2 MIR622 CATR1 OR11A1 IFNW1
CBL PACC1 GRM7 SCN9A SCN10A TRPC3 TNFRSF13B MAP2K7 CRYBA1 SNIP1 TSSK2 GPR6 POLR2A SP4 SMG7-AS1 ELOA2 RPL7 TACR1 SLC6A5 IFNA21 RPL24 CRYGB CPLX2 CDKL3 TMEM74B

Down-regulated or lower (300):
ABCA7 ACADM ACOT11 ADCYAP1 AKIRIN2-AS1 AP3D1 AQP7 ASMT ATG10 B4GALT7 BCS1L BPNT1 BRF1 BTG4 C2CD2L CCAR2 CCDC144A CCDC40 CCHCR1 CCNE2 CCZ1 CELA2A CELA2B CEP164 CFAP74
CHAF1B CHRNB3 CHRNG CLCNKB CLN6 CMKLR1 CNGB1 CNTN5 CPA1 CPA2 CPNE3 CRACDL CRHR2 DAB1 DGCR2 DGCR5 DHFR DHPS DHX34 DMC1 DNAH9 DNAJC22 DNASE1 DOK1 DRG2
DUS1L DUSP22 DUX4L8 EFR3B ENTPD5 EXD3 EXOG F2RL3 FAAP100 FAM114A2 FAM182A FAM215A FAM66D FAN1 FARS2 FASTKD2 FBXO4 FGF8 FKBP3 FKRP FLT1 FOXD2 FOXP3 FZD5 FZR1
GALR2 GDNF GEMIN7 GHSR GJB1 GJC2 GLP1R GNAT3 GNL3LP1 GP2 GP5 GPR32 GPR50 GRM8 GTPBP10 GVINP1 H3-4 H4C13 HABP2 HACL2 HCG4B HCN4 HCRTR2 HGH1 HMGB1
HS6ST1 HYDIN ICMT ID2B IFNA16 IFNA6 IFT54 IL27RA ITFG2 JPT2 KCNA10 KCNH6 KCNK10 KCNK13 KIF25 KLF12 KLF8 KLHL1 KLHL22 KRT19P2 KRTAP1-3 KSR1 L2HGDH LINC00574 LINC01711
LINS1 LMF2 LOC100294145 LOC100507630 LOC400084 LRAT LRRC14 LRRN2 LTB4R MAFK MAPK11 MATN4 MCM9 MED16 MSH3 MST1L MT4 MTG1 MTNAP1 MYEF2 MYO15A MYO7A MYT1 NAGA NAT8B
NCAPH2 NCR1 NEUROG1 NFX1 NGB NHERF2 NHLH2 NKX6-1 NMBR NPHP4 NPY2R NR2F6 NR5A2 NRF1 NTN3 NUP188 NUP85 OGG1 ONECUT1 OPA3 OR10H1 OR52A1 OR5I1 OR7C1 OR7E24
P2RY6 P3H3 PARVB PAX4 PCDHGB5 PCDHGB6 PCSK6 PDE12 PDX1 PGRMC1 PIGO PIWIL2 PKLR PLAA PNLIPRP1 POFUT1 POLG POLR2C POU4F3 PPP1R37 PPP2R5E PPP6R2 PREX2 PRODH2 PRPF31
PRPSAP2 PRSS1 PSME3IP1 PSPN PTBP1 PTGIR PTTG2 RAB3GAP2 RAD17 RAN RAPGEF1 RBMY2FP RBPJL REG1CP RGP1 RHO RIPK1 RNGTT RPS4Y1 SBNO2 SCCPDH SCNN1G SCTR SERPINA10 SERPINA4
SFRP5 SGCD SH3BP2 SIGLEC7 SIRT5 SKIC3 SLC12A4 SLC15A1 SLC16A8 SLC19A1 SLC1A7 SLC22A13 SLC28A1 SLC30A5 SLC39A1 SLC67A2 SLC9A8 SMAD5-AS1 SMPD1 SNCG SNRNP70 SNX29 SNX29P2 SNX6 SPTB
SSTR5 ST13 ST14 SUCLG2 TAB1 TAS2R4 TAS2R8 TBC1D22A TEX261 THAP3 TLL1 TMCO1 TMED1 TNFRSF4 TNPO2 TOP3A TOP3B TRAPPC9 TRAV8-3 TRBV10-2 TREH TRMT1 TRMT61A TRPM3 TRPV6
TTC13 TTC22 TTC38 TUBA8 TUBGCP2 TUBGCP5 TXLNA UBE4A UBTD1 UFL1 USP22 USP33 USP49 VSX1 WASHC5 WDR55 WNT8B WRNIP1 XRCC6 XYLB YIPF2 ZC3H14 ZFTRAF1 ZNF484 ZNF821
